Gene list: rilmenidine-5532
Species: Homo sapiens
Database: Harmonizome dataset CMAP Signatures of Differentially Expressed Genes for Small Molecules
Set type: small molecule perturbation
Association: gene-small molecule associations by differential expression of gene following small molecule perturbation
Measurement: gene expression by microarray

Increased expression (99):
- A1CF (APOBEC1 complementation factor)
- AGT (angiotensinogen)
- AHI1 (Abelson helper integration site 1)
- AKAP7 (A-kinase anchoring protein 7)
- AKR1B1 (aldo-keto reductase family 1 member B)
- ALOXE3 (arachidonate epidermal lipoxygenase 3)
- APOE (apolipoprotein E)
- ARHGEF10 (Rho guanine nucleotide exchange factor 10)
- BTRC (beta-transducin repeat containing E3 ubiquitin protein ligase)
- CCNP (cyclin P)
- CEP164 (centrosomal protein 164)
- CHRNA10 (cholinergic receptor nicotinic alpha 10 subunit)
- CHRNB3 (cholinergic receptor nicotinic beta 3 subunit)
- CLGN (calmegin)
- COL21A1 (collagen type XXI alpha 1 chain)
- COX6A2 (cytochrome c oxidase subunit 6A2)
- CRTC1 (CREB regulated transcription coactivator 1)
- CSF1 (colony stimulating factor 1)
- DNAH17 (dynein axonemal heavy chain 17)
- DUSP6 (dual specificity phosphatase 6)
- EDRF1 (erythroid differentiation regulatory factor 1)
- ELP6 (elongator acetyltransferase complex subunit 6)
- EML2 (EMAP like 2)
- ENTPD7 (ectonucleoside triphosphate diphosphohydrolase 7)
- ERAP1 (endoplasmic reticulum aminopeptidase 1)
- ERG28 (ergosterol biosynthesis 28 homolog)
- FBXO21 (F-box protein 21)
- FGFR1 (fibroblast growth factor receptor 1)
- FLT4 (fms related receptor tyrosine kinase 4)
- FOXE1 (forkhead box E1)
- FRZB (frizzled related protein)
- FZR1 (fizzy and cell division cycle 20 related 1)
- GABRA1 (gamma-aminobutyric acid type A receptor subunit alpha1)
- GAL (galanin and GMAP prepropeptide)
- GALNT12 (polypeptide N-acetylgalactosaminyltransferase 12)
- GLRX (glutaredoxin)
- GSDME (gasdermin E)
- HDAC6 (histone deacetylase 6)
- HMOX1 (heme oxygenase 1)
- HOXA4 (homeobox A4)
- IFI6 (interferon alpha inducible protein 6)
- ITGB3 (integrin subunit beta 3)
- KHK (ketohexokinase)
- LAT2 (linker for activation of T cells family member 2)
- LRP12 (LDL receptor related protein 12)
- LRRFIP1 (LRR binding FLII interacting protein 1)
- MAPKAPK2 (MAPK activated protein kinase 2)
- MAS1 (MAS1 proto-oncogene, G protein-coupled receptor)
- MAX (MYC associated transcriptional regulator X)
- MBNL2 (muscleblind like splicing regulator 2)
- MDM4 (MDM4 regulator of p53)
- MPO (myeloperoxidase)
- MTA1 (metastasis associated 1)
- NAG18
- NF1 (neurofibromin 1)
- NUDCD3 (NudC domain containing 3)
- NXPE3 (neurexophilin and PC-esterase domain family member 3)
- PAX5 (paired box 5)
- PDE6B (phosphodiesterase 6B)
- PTGER3 (prostaglandin E receptor 3)
- RANBP10 (RAN binding protein 10)
- RAPGEF2 (Rap guanine nucleotide exchange factor 2)
- RGS7 (regulator of G protein signaling 7)
- RORA (RAR related orphan receptor A)
- RRBP1 (ribosome binding protein 1)
- S100A8 (S100 calcium binding protein A8)
- S100A9 (S100 calcium binding protein A9)
- SCAI (suppressor of cancer cell invasion)
- SCN2B (sodium voltage-gated channel beta subunit 2)
- SCUBE3 (signal peptide, CUB domain and EGF like domain containing 3)
- SEMA7A (semaphorin 7A (JohnMiltonHagen blood group))
- SERPINI1 (serpin family I member 1)
- SIT1 (signaling threshold regulating transmembrane adaptor 1)
- SLC12A6 (solute carrier family 12 member 6)
- SLC1A4 (solute carrier family 1 member 4)
- SLC25A44 (solute carrier family 25 member 44)
- SLC2A5 (solute carrier family 2 member 5)
- SLC47A1 (solute carrier family 47 member 1)
- SORBS2 (sorbin and SH3 domain containing 2)
- SPINK5 (serine peptidase inhibitor Kazal type 5)
- SPTBN5 (spectrin beta, non-erythrocytic 5)
- STAT2 (signal transducer and activator of transcription 2)
- STRN3 (striatin 3)
- SYCP1 (synaptonemal complex protein 1)
- TMEM63A (transmembrane protein 63A)
- TNFSF10 (TNF superfamily member 10)
- TNRC6B (trinucleotide repeat containing adaptor 6B)
- TPSG1 (tryptase gamma 1)
- TRA2A (transformer 2 alpha homolog)
- TRIM3 (tripartite motif containing 3)
- TRIP11 (thyroid hormone receptor interactor 11)
- USP20 (ubiquitin specific peptidase 20)
- UTP14A (UTP14A small subunit processome component)
- VAC14 (VAC14 component of PIKFYVE complex)
- ZBTB22 (zinc finger and BTB domain containing 22)
- ZC3H7B (zinc finger CCCH-type containing 7B)
- ZNF204P (zinc finger protein 204, pseudogene)
- ZNF440 (zinc finger protein 440)
- ZNF778 (zinc finger protein 778)

Decreased expression (100):
DNAJB2, KCNF1, YJU2, ELSPBP1, CES3, HPS6, SMG9, PLCB3, FAM110B, TNFSF9, STAG3, RFTN1, ETNK2, LAMA3, MBTPS2, XAB2, ZSWIM1, AXIN1, KCNJ3, TOPORS, LAX1, CDK20, TMPRSS3, MRPL41, ATP13A2,
BCAS1, CCDC69, EFNA3, CALCOCO1, DHRS11, CHKB, CCNO, NHEJ1, H2BC10, GNB1L, F2R, H1-3, CCDC28A, PADI1, EAF2, STAG3L4, GABPA, YJU2B, ARHGAP45, HSPA2, PPIP5K1, TWF2, CLSPN, NES, PRELID3A,
ZNF276, RNF43, R3HCC1L, WDR76, KIAA0753, LHX6, RHPN1-AS1, VWA1, KCTD7, ZNF141, PLEKHM2, TINF2, RNF31, CINP, HS1BP3, DUSP2, TRAPPC6A, ACOT8, TRAF6, FAAP100, LOC202181, MANBA, ALPK1, GAREM1, CAPN15,
CENPO, FAM86C1P, PGPEP1, CLEC4E, CRYBG3, CMAS, GID4, HTRA1, ANKRD36, FUT1, IMPACT, IFNAR1, PARG, TTC33, PLCXD1, ERMAP, DNA2, ZNF446, LRRC8E, FGD6, HSD17B11, MAP3K20, RGS19, RPH3AL, PARD6A
